# Rest (DataSet_11_112)

Organism: Mus musculus
Source: KnockTF
Method: differential expression after knockdown or knockout of a transcription factor or cofactor; direction is not given

Most changed genes, in the source's order (200):
Dclre1c, Sema4f, Xcr1, Sema4g, Xdh, Aldoc, Col5a2, Laptm4a, Gjb4, Cdk5, Gp1ba, Clic4, Cxcl2, Serpine1, Col2a1, Catsper3, Nfe2l3, Fgf15, Mmp27, Itga11, Cxcl12, Drd5, Lonrf2, Foxb2, Dmrt1,
Ccnl1, Thap4, Col1a1, Taf5l, Gjb1, Pcdhgb1, Pabpc2, Igf1, Fcgr3, Col14a1, Spock2, Bglap2, Dab1, Col3a1, Smr2, Cxcl11, Npm2, Ywhaq, Scfd2, Ddx27, Xkrx, Pttg1ip, Scel, Adamts5, Bach1,
Col6a1, Arhgap18, Mmp1a, AA388235, Loricrin, Ranbp2, Cpeb4, Anxa6, Flrt2, Lair1, Git2, Dbf4, Ppat, Tgfbr1, Sox15, Ncr1, Scn8a, Pdgfc, Emid1, Lamc2, Ogfrl1, Tpbpa, Robo1, Ppp6c, Hba-x,
Hipk4, Or2ag2b, Arf4, Cyp4f14, Bhmt, Hoxa13, Gda, Ube2b, Rhof, Aebp1, Ccm2, Egln3, Naga, Flrt1, Vti1b, Abcg5, Cldn3, Golga4, Atp1a2, Fibcd1, Or7h8, Sfn, Dkk1, Sik2, Psmc4,
Ctsh, Iqgap3, Rab5c, Cldn10, Bmp5, Kdelr1, Spaca4, Setmar, Pdxp, H2-T10, Col19a1, Tgfbr2, Adamts7, Lalba, Gpx2, Nup85, Rasgrp2, Pitpnm3, Cd248, Xab2, Nedd9, Itpkb, Maf, Gabarap, Syt9,
Rpl9, Or4a81, Npr1, Sfrp1, Prmt6, Ctsw, Arhgap20, Adamts19, Cx3cr1, Bet1, Gdf6, Cdh7, Ahnak, Col18a1, Ap3b2, Wif1, Or4b12, Zbtb17, Or10al5, Hes3, Lamp3, Hibadh, Kcnb1, Tcf3, Kera,
Cxcl10, Gstm3, Nfatc2ip, Fgf21, Stard7, Tnnt3, Mnd1, Cabp1, Sox13, Phf19, Kpnb1, Ghitm, Stmn1, Trps1, Nav3, Acta2, Egfl6, Nedd1, Lsm10, Tuba1a, Sars1, Ifngr1, Or2n1, Drd4, Arx,
Celsr2, Or8g23, Epor, Atp10d, Zfp566, Synj2, Phlda2, Anxa3, Ndufb2, Sash1, Rfc3, Thsd4, Slitrk6, Pfn4, Abcb6, Scml4, 2900092C05Rik, Or52p1, Rex2, Fap, Cdc25b, Prss21, Mmp8, Or6c203, Ush1c
